Organism: Homo sapiens
Source: Harmonizome dataset LINCS L1000 CMAP CRISPR Knockout Consensus Signatures
Set type: gene perturbation
Association: gene-gene associations by differential expression of gene A following perturbation of gene B
Measurement: gene expression by L1000 assay

Increased expression (248):
CA2, MAGEA3, XPO7, HOPX, GATA3, LEF1, DNAJC12, HS2ST1, KRT17, KRT14, SLC26A2, HEPH, SKIC8, ARNT2, NPY1R, MAP7, CHST2, MBOAT7, DNAJA3, TMEM158, MAF, PHLDA1, VCAM1, MICAL2, AMIGO2,
TLE4, ANPEP, CHI3L1, GAL, RRAGA, GNA11, WT1, DHRS11, ACAA2, SLC30A1, AQP3, HTRA1, ADO, MYO1D, LY6E, MRPS30, PI3, TRPS1, CHGB, JUP, DENND1B, CCNG2, GBP2, ZNF512B, LTF,
PRKD3, PDGFA, CP, CYP27B1, MUC5B, ARHGEF40, MEX3D, HMGCS1, TAX1BP3, INHBB, PCSK6, KRT18, MAGEA1, ATP6V1D, BTBD3, GJA1, COL11A1, COL15A1, ADGRG6, PLEKHM1, SFN, SLC12A2, EEF1A2, RARRES1, CXCL14,
GCH1, KIT, ALG8, ALAS2, ENPEP, ADCY1, PXDN, MRPS2, TNFSF4, SFRP1, IL32, RHOBTB1, DCAF10, CAST, ICA1, CHSY1, SNRPB, KRAS, HIC2, PCDH9, TAP1, LAMP5, GSTA1, FASTKD3, KRT20,
IKZF1, CST4, EXOC5, CEACAM1, S100A4, SLC25A46, CENPE, ZBTB35, CITED2, RRAS2, SLIT2, DEFA5, SLC27A3, FZD7, PIP5K1B, CRCT1, BCL7B, ADD2, SLC6A8, SLC2A5, HMG20A, FMO1, TRIB2, GDE1, MAPKAPK2,
CADM1, H2BC5, DSG1, LASP1, PDLIM2, SPRR1A, XYLT1, PRF1, ABCB1, PHACTR2, JADE2, PEX3, ELF5, JCHAIN, ASPM, CXCL9, ZMAT3, KRT16, GARS1, GRB7, TSEN34, HBD, AMDHD2, MYLK, KRT1,
CXCL11, MTCL1, IRF1, TFF1, SLC38A1, THAP12, EPB42, CASP2, MRC2, ILF2, RBM38, EGLN3, HMGB3, HBB, MARCKS, CLPX, ACSBG1, TAL1, FEZ1, QPCT, KCNMB4, BACH2, PDHX, POGLUT2, RPP38,
GAS1, ADAM10, IVL, PTGER4, NCALD, LDOC1, PAEP, PKP3, RSF1, KRT8, MARCHF8, LAMA5, KLRB1, GUCA2A, SPTSSA, UGT2B17, TUBG1, GRIA2, PLXNB2, SPRR2B, TPD52L2, SOCS5, SDC1, ERAP1, BPGM,
AHSP, GBP1, UBE2S, SUB1, XK, PIGK, SLC4A1, BICC1, SYT1, OSMR, CXADR, HSD3B2, CYP17A1, HLA-C, UNC45A, GUCY2C, TRIM29, SERPINE2, NETO2, FBN1, CDC20, FGFR2, SYCP2, ZNF43, CYTL1,
PANK3, TSPYL1, NID2, SLC46A3, DUSP7, MFAP5, PRELID3B, ERAP2, PAPOLG, CEBPA, EIF1AY, UBB, NNMT, BCL3, POLDIP2, SLC20A1, PRKD2, PLAT, KCTD9, PIP4K2B, TIA1, NIPBL, SPRY1

Decreased expression (249):
COPS7A CXCL8 ANXA6 CNTN1 GPRC5A GDF15 MET TNNC1 TUBB6 G0S2 PEG3 CES1 DHRS3 POLR2D FAM107A CTSH AKR1C2 RRAGD SCGB2A1 NMRK1 ALDH1A1 DPYSL2 AKAP8 AKAP12 TGFBI
TNFAIP8 PTK2 PENK IGFBP6 TNFAIP3 ST6GALNAC2 CAV1 PSAP CPA3 ASAP2 GPX3 FCGRT CD14 TSPAN1 PRTN3 CRIP1 CD36 STXBP2 SLC2A10 PIR ALDH1A3 EMP1 AHCY AZIN1 NUDT9
IFIT1 MMP1 KCTD12 LDB2 CFD BIN1 MYBPC1 ABHD6 MBL2 SERPINB2 CCL20 TPPP3 TNFRSF21 CLC MYO5C FCN1 NDFIP1 SLC2A3 NTRK2 NUPR1 NIBAN1 FERMT2 GPER1 JAK1 SRC
TPSAB1 FAIM GPC3 GSAP LAMP3 SVIL PALMD SULT1A1 GLIPR1 FOSB P4HA1 EPHX1 ATF3 CD99 ALOX5AP CD52 CYP4B1 SERPINF1 THEMIS2 RGS4 TBL1X METRN GPR183 AKAP1 SCGB1A1
LCN2 OSR2 RGS10 ICAM2 HBEGF PTN GPNMB NOSIP TNNI2 CNPY3 XIC CDO1 COL1A1 GPX1 ACOX2 LGALS1 LYN TAC1 AKR1C1 ARPC1B TNFSF13 PEBP1 ADRB2 CD163 TBC1D8
MLPH LGALS13 HSPB1 ACKR3 COL21A1 C3orf52 ACTA1 MAOA EXT1 PLAUR APOD NQO1 TP53TG1 ADH1B ME2 ZFP36 VWF NNAT LYST TACSTD2 APOC1 LSM5 LGMN CHP1 CD74
PIN4 FNBP1 ACSL1 GRK5 HLA-DQA1 TPM1 CDH3 ADGRG2 TCN1 CH25H COBLL1 AP1S2 ATP1A2 RRM2 PLOD2 CDV3 PTRH2 ODC1 HGSNAT PITX3 DDR2 PRKX RIPOR2 DUSP1 ALDH3A1
NELL1 PLLP FIS1 THBS4 AK1 TARP ACTC1 TIMP2 ANXA11 CLCN4 AHNAK NME1 WFDC2 SAT1 RNASE2 CCN3 SYBU GRB2 MXRA5 LEFTY1 GEM KLHL41 CD93 PTGES AMPD3
NBL1 SLC5A6 ESRP1 PKIG PTP4A2 RETN YBX3 DNMBP SLC39A4 EGFL6 HELLS ERBB4 ABLIM1 ASRGL1 SERPINA1 ISG15 ENO2 AFP POLR2J ARL6IP5 IFI44L DAPK1 DIO1 SFTPC CLEC2B
GPR137B ADD3 SERPINB1 FOXJ1 PITPNC1 ZFAND5 IFT25 TCAP NSDHL TTN TNNC2 EPX RTN3 SQOR ANAPC13 MSLN CCDC47 ARL3 LTB SERPIND1 MAGED1 TIE1 SULT1A2 C4BPA

Gene set: HLTF
helicase-like transcription factor. This gene encodes a member of the SWI/SNF family. Members of this family have helicase and ATPase activities and are thought to regulate transcription of certain genes by altering the chromatin structure around those genes. The encoded protein contains a RING finger DNA binding motif. Two transcript variants encoding the same protein have been found for this gene. However, use of an alternative translation start site produces an isoform that is truncated at the N-terminus compared to the full-length protein. [provided by RefSeq, Jul 2008] (NCBI Entrez Gene Database, 6596)
Link: https://ncbi.nlm.nih.gov/gene/6596
